# Hexylresorcinol_MIA PaCa-2

Organism: Homo sapiens
Source: Harmonizome dataset Tahoe Therapeutics Tahoe 100M Perturbation Atlas
Set type: drug perturbation
Association: gene-drug perturbation associations by differential expression of gene following drug perturbation
Measurement: gene expression by RNA-seq

Hexylresorcinol perturbation in MIA PaCa-2 cell line (Tahoe Therapeutics)

Increased expression (100):
- GPRC5A (G protein-coupled receptor class C group 5 member A)
- EZR (ezrin)
- RPS6 (ribosomal protein S6)
- TM4SF1 (transmembrane 4 L six family member 1)
- FTH1 (ferritin heavy chain 1)
- SERPINE1 (serpin family E member 1)
- MT1E (metallothionein 1E)
- MT2A (metallothionein 2A)
- MT1X (metallothionein 1X)
- ESYT2 (extended synaptotagmin 2)
- FOSL1 (FOS like 1, AP-1 transcription factor subunit)
- TXNRD1 (thioredoxin reductase 1)
- POTEF (POTE ankyrin domain family member F)
- RPS19 (ribosomal protein S19)
- SLK (STE20 like kinase)
- RPL36 (ribosomal protein L36)
- AHNAK (AHNAK nucleoprotein)
- VIM (vimentin)
- RTN4 (reticulon 4)
- FTL (ferritin light chain)
- RPS27 (ribosomal protein S27)
- RAI1 (retinoic acid induced 1)
- ADAM17 (ADAM metallopeptidase domain 17)
- S100A6 (S100 calcium binding protein A6)
- RPS12 (ribosomal protein S12)
- RPLP1 (ribosomal protein lateral stalk subunit P1)
- KLF6 (KLF transcription factor 6)
- RPL35A (ribosomal protein L35a)
- RAB27B (RAB27B, member RAS oncogene family)
- SCD (stearoyl-CoA desaturase)
- UBC (ubiquitin C)
- EREG (epiregulin)
- JUN (Jun proto-oncogene, AP-1 transcription factor subunit)
- RPS8 (ribosomal protein S8)
- TXNIP (thioredoxin interacting protein)
- HILPDA (hypoxia inducible lipid droplet associated)
- RPL37A (ribosomal protein L37a)
- NFKBIA (NFKB inhibitor alpha)
- TMSB4X (thymosin beta 4 X-linked)
- P4HB (prolyl 4-hydroxylase subunit beta)
- HMGA1 (high mobility group AT-hook 1)
- ZMYND8 (zinc finger MYND-type containing 8)
- ERRFI1 (ERBB receptor feedback inhibitor 1)
- RPS23 (ribosomal protein S23)
- PHLDA1 (pleckstrin homology like domain family A member 1)
- YEATS2 (YEATS domain containing 2)
- NPEPPS (aminopeptidase puromycin sensitive)
- ANGPTL4 (angiopoietin like 4)
- HLA-A (major histocompatibility complex, class I, A)
- P4HA1 (prolyl 4-hydroxylase subunit alpha 1)
- RPL37 (ribosomal protein L37)
- RPL36A (ribosomal protein L36a)
- SEC24A (SEC24 homolog A, COPII component)
- TNFRSF6B (TNF receptor superfamily member 6b)
- PGK1 (phosphoglycerate kinase 1)
- SERPINA3 (serpin family A member 3)
- RPL35 (ribosomal protein L35)
- DST (dystonin)
- RPL31 (ribosomal protein L31)
- RPS14 (ribosomal protein S14)
- GAPDH (glyceraldehyde-3-phosphate dehydrogenase)
- RPL17-C18orf32 (RPL17-C18orf32 readthrough)
- RPLP2 (ribosomal protein lateral stalk subunit P2)
- GPAT3 (glycerol-3-phosphate acyltransferase 3)
- RAB6A (RAB6A, member RAS oncogene family)
- NIBAN2 (niban apoptosis regulator 2)
- CCNL1 (cyclin L1)
- KLHL24 (kelch like family member 24)
- ZFP36L1 (ZFP36 like 1 zinc finger CCCH-type)
- WARS1 (tryptophanyl-tRNA synthetase 1)
- SLCO4A1 (solute carrier organic anion transporter family member 4A1)
- MIDEAS (mitotic deacetylase associated SANT domain protein)
- SET (SET nuclear proto-oncogene)
- HOOK2 (hook microtubule tethering protein 2)
- YWHAG (tyrosine 3-monooxygenase/tryptophan 5-monooxygenase activation protein gamma)
- PHLDB2 (pleckstrin homology like domain family B member 2)
- AMPD3 (adenosine monophosphate deaminase 3)
- PRKRIP1 (PRKR interacting protein 1)
- RPL12 (ribosomal protein L12)
- TNFRSF10D (TNF receptor superfamily member 10d)
- PDE8A (phosphodiesterase 8A)
- NPAS2 (neuronal PAS domain protein 2)
- RLF (RLF zinc finger)
- ZNF292 (zinc finger protein 292)
- RPL28 (ribosomal protein L28)
- WSB1 (WD repeat and SOCS box containing 1)
- RPL26 (ribosomal protein L26)
- RPL5 (ribosomal protein L5)
- YWHAZ (tyrosine 3-monooxygenase/tryptophan 5-monooxygenase activation protein zeta)
- TNFRSF10B (TNF receptor superfamily member 10b)
- SPAG9 (sperm associated antigen 9)
- RPS17 (ribosomal protein S17)
- KMT2E (lysine methyltransferase 2E (inactive))
- GOLGA4 (golgin A4)
- ECE1 (endothelin converting enzyme 1)
- BHLHE40 (basic helix-loop-helix family member e40)
- ERO1A (endoplasmic reticulum oxidoreductase 1 alpha)
- PFKFB4 (6-phosphofructo-2-kinase/fructose-2,6-biphosphatase 4)
- LSM14A (LSM14A mRNA processing body assembly factor)
- EGLN1 (egl-9 family hypoxia inducible factor 1)

Decreased expression (100):
TP63 STAT1 IMMP2L HSP90AA1 HSPA5 PTMA CD44 NEK10 INTS6 RIGI SP100 EHBP1 IL1RAPL1 GBE1 CANX CENPF SRGAP1 ZDHHC14 VCL TRIO DPYD EXOC4 DENND1A CADM2 HSP90B1
ZBTB38 ZC3HAV1 ZSWIM6 NCEH1 AEBP2 SMURF2 DLG1 FNIP1 MBD5 ACTG1 LPP SLC4A7 EGFR TFPI PLSCR1 THSD4 RAD51B HNRNPA2B1 HDAC9 SEMA3C RCOR1 TRIP12 EPHA4 IFI6 KDM4B
STK17A FMNL2 RUNX1 CFAP299 BICD1 DDX60L ARB2A GNB1 SLC39A10 OGDH SDCCAG8 HOMER1 CMIP FBXO11 RNF213 NUCKS1 PDE10A PMP22 PRELID2 ZNF644 HERC4 KDM4C RASAL2 PARP14 APOLD1
USP34 SLCO1B3 LDHA FNDC3B SLCO1B3-SLCO1B7 ATRX EXT1 PTK2 IGF2BP2 PSD3 ARL6IP1 TIAM2 RAPGEF6 BCAR3 KCNMA1 MCTP1 CCDC91 DPH6 SPDYA HDLBP TAS2R14 TNS3 PLK2 PHF3 ANKHD1
